NUAK1 knockdown 96h HEPG2
Homo sapiens, Enrichr library L1000 Kinase and GPCR Perturbations

Set type: genes differentially expressed after knockdown, knockout, mutation or overexpression of the named gene
Resource: https://clue.io/

Up-regulated or higher (300):
ABI2, ADCY10, ADGB, ADGRV1, AKIRIN2-AS1, ANKMY1, ASCL3, ASIC4, ATF7, ATF7IP, BCL2L11, BMP3, BMP7, BNC1, BPNT1, BTN2A2, C10orf95, CACNA1G, CACNA2D1, CAPN10, CATR1, CBX8, CCAR2, CCDC15, CCDC40,
CCKAR, CCT8L2, CDK13, CEACAM4, CEP250, CEP290, CFAP43, CFAP68, CFTR, CHRNA4, CHRNB4, CIB2, CLSPN, CNOT4, CNTN5, CNTNAP3B, COPS8, CRYBB3, CRYGA, CTDP1, CXCL2, CYLC1, CYP2R1, DBH, DDX23,
DHX34, DMC1, DNAH9, DRD2, DUSP21, DYRK1A, E2F2, E4F1, EEF1A1, ELL, EMX1, EPM2A, ESRRA, EVPL, EXOC6B, F2RL3, FAM135A, FAM163A, FAM66D, FASTKD4, FBXO22, FBXO38, FFAR3, FLJ13224, FLJ20712,
FN1, FOXL1, GALR1, GAN, GART, GCM1, GDF15, GIPR, GOLGA6A, GPR135, GPR161, GPR25, GPR27, GPR3, GRM8, GSC2, GSTT4, GTPBP1, GTPBP10, GUCY2F, H2AC18, H2BC15, H4C6, HAPLN2, HCG4B,
HCG9, HCN4, HES2, HESX1, HEXA-AS1, HLA-DMA, HMX1, HOXA10, HOXD9, HPS6, HS3ST3B1, ICAM3, ID2B, IFNW1, IFT56, IFT70A, IGSF9B, IL10, INPP5E, JAK3, KCNA6, KCNIP1, KIF24, KIF25-AS1, KNL1,
KRT8, LFNG, LINC02249, LINS1, LOC100130741, LOC100131298, LPCAT3, LRRC3, LRRC37BP1, LZTS1, MAGEC3, MAML3, MAPK4, MARK2, MAU2, MBTPS1, MED25, MGC4859, MLL4, MLNR, MROH9, MSX2, MTERF4, MTNAP1, MTRF1L,
MUSK, MYCNOS, MYF5, MYO7B, MYT1, N4BP1, NAG18, NCOR2, NEU2, NEU3, NEUROD4, NLGN3, NPAT, NPBWR2, NPHP1, NPPC, NPVF, NR2E3, NTN3, NUP50, NXPH4, OGFR, OPRD1, OPRM1, OR1D2,
OR3A2, OR3A3, OR7E24, OSBPL7, PARP11, PAX3, PCDH11X, PCDHA3, PCDHA6, PCDHGA11, PCYT1B, PDCD1, PDE6A, PDE7B, PDGFB, PDPN, PDX1, PIAS2, PIK3R4, PKDREJ, PLA2G5, PLA2R1, PMFBP1, POU6F1, PPAN,
PPEF2, PRLH, PTGS2, PURG, QPCTL, QSER1, R3HCC1L, RAB40AL, RAB9BP1, RAE1, RANBP3, RARS2, RAX, RBM12, RBMXL2, RBMY2FP, RIF1, ROBO4, RPGRIP1, RPL13A, RPL18, RPL23A, RPLP0, RPLP1, RPS15,
RPS15A, RPS18, RPS19, RPS3A, RREB1, RRN3P1, SAA3P, SBF1, SCAND2P, SCN10A, SGCD, SIGLEC8, SLC12A7, SLC18A3, SLC25A30, SLC6A2, SLC7A4, SLC9A3, SMNDC1, SNRNP200, SNTG2, SOX18, SPAM1, SRRT, SS18L2,
SSTR4, ST20, ST3GAL2, ST3GAL5, STRN4, TAF4, TAF4B, TAS2R8, TBX1, TECTA, TEX13A, TFDP3, TFIP11, TLX2, TLX3, TMEM156, TNFRSF4, TNXB, TOP3B, TREML2, TRGV5, TRIM26, TRMT44, TRPC7, TSHZ2,
TTTY2, UBE3A, URGCP, VHL, WDR73, WNT3, WRNIP1, XYLB, ZCCHC14, ZFP30, ZKSCAN8, ZNF224, ZNF235, ZNF324, ZNF343, ZNF362, ZNF384, ZNF391, ZNF446, ZNF473, ZNF480, ZNF576, ZNF614, ZNF821, ZXDB

Down-regulated or lower (300):
PCYT1A, LILRA5, PADI4, TRPC3, PGRMC1, GPATCH3, ZIC4, ZBTB40, PRKN, FLCN, GAD2, SDHC, HEYL, OTUD7B, STAMBP, MAP2K2, MAL, ADCYAP1R1, RPA1, GJD2, KIF5A, RIPK2, FUBP1, CAPZB, TGOLN2,
VTI1B, HGH1, SLC16A8, ENOPH1, SARS2, TIMM17A, CHIA, CREG1, RDH8, MRM3, RXRB, RPL24, PMF1, TOM1L2, SNRPC, CACNA1I, PAPOLG, FGF17, PHF24, GSTK1, OR2H1, SLC8A1, ANKRD26, CDK16, CNKSR2,
MAPK1IP1L, THOC7, BLMH, TMPRSS5, INPP4A, KRT8P12, SLITRK2, STK38, PTPN18, GUCY1B2, KIR2DS5, CFAP74, FOXN1, CAMK2A, MAP3K9, RSU1, RGS11, CUL2, CDC42EP2, KRT37, ST7, DNM1, SSR2, DNAJC16, AMOT,
AZGP1P1, ZNF639, MKS1, MYO1F, COX10, THRB, PTPA, RAD51B, TRPV1, PLAA, KCNA4, TAS2R7, CYP2A7P1, TAB1, CLOCK, PSME1, PLA2G2F, OCLM, UBB, TXNRD2, ACTG1, COPG1, KLF15, NMT1, ADAM20,
SNX29, VAMP2, LINC00339, GTF3C2, IL17RC, CABP5, TMCO1, KCNJ9, DGCR5, ANXA2P3, DPYSL2, PPFIA2, ATG10, MAG, DMTN, ACRV1, FAM86C1P, CHRD, NHERF2, TOP3A, TTC1, TAFAZZIN, CACNB1, SEC23IP, UPF3A,
LINC01963, EVI5, PRDM16, OR2S2, WASHC5, FGF12, RPL11, GPR50, ACKR2, SUPT20H, ATP6V1D, COPB2, ART1, HNRNPA1, NOL9, AGFG2, CPNE6, KAZALD1, KRT35, ZBTB11, THOC5, RPS14, MTNR1B, PFKFB2, VIPR2,
OARD1, PGPEP1, PFDN6, DNAH2, TNK1, PSMB6, NMT2, ICMT, SEC22B, TMEM11, KSR1, ACBD4, HADHB, NUMB, FANCA, GMPPA, SGF29, RGS7, SEC24D, JPH3, SZRD1, HTR6, ULK4, CCDC25, TRMO,
FLII, SRP72, RPS2P45, SDHB, RAD23B, PRKACA, NECAB2, TIMP1, KRTAP5-8, SLC2A11, ARMC8, RPS6, NCOR1, PRR34, PEX19, AGRP, NIPSNAP1, HNRNPUL2, SMAD9, CNGB3, WARS2, LOC79999, RPL22, CCDC134, ACTR10,
SHPK, SMIM2, IARS2, CHRNE, VPS45, FOXE3, NCDN, MAP7D3, PRR14L, KCTD2, RBM26, TMEM183A, PAX9, SEC13, GRM6, EBNA1BP2, IFT122, SMPD1, KCNJ4, AAK1, SIRPB1, PCDHGA9, XBP1, SGSM3, RAB1A,
DHX57, PKN1, GRM7, STMN1, ETV1, SLC12A3, KALRN, SPRYD7, USP22, SPAG7, AP3B1, SERP1, MAP1LC3C, POLR2J4, TADA3, VPS53, ASIC3, SCNN1D, KCNQ3, SMYD5, KLF8, SECISBP2, DUS4L, CDADC1, LPAR2,
MED8, CEP85, RNPEP, TAS2R16, STUB1, ANXA2P1, EPRS1, NFIX, MEPE, GPR107, GTF2A1, GP5, EPS15L1, NUDT7, AVP, GNRH2, LAMTOR2, YIPF2, MTHFR, BCKDHA, RPL19, RRBP1, SZT2, EZH1, KAT8,
S100A5, MAPK13, FAM215A, SURF1, TRIM3, SLC52A1, SLC5A5, LY6G6E, SND1-IT1, GPR173, GHR, AAGAB, KLRG1, ARR3, SSTR1, PYGO1, DTNB, COLQ, ATP6V0A1, NPM1, CDKN2D, COPE, NUDT13, GFPT1, IL33R
